BRD-K40252598
Homo sapiens, Harmonizome dataset LINCS L1000 CMAP Chemical Perturbation Consensus Signatures

Set type: small molecule perturbation
Association: gene-small molecule associations by differential expression of gene following small molecule perturbation
Measurement: gene expression by L1000 assay

Increased expression (133):
- MRPS34 (mitochondrial ribosomal protein S34)
- TNF (tumor necrosis factor)
- COA3 (cytochrome c oxidase assembly factor 3)
- UQCC1 (ubiquinol-cytochrome c reductase complex assembly factor 1)
- OSM (oncostatin M)
- MTNR1B (melatonin receptor 1B)
- SFXN1 (sideroflexin 1)
- MYL6B (myosin light chain 6B)
- GADD45GIP1 (GADD45G interacting protein 1)
- BRD3OS (BRD3 opposite strand)
- NLE1 (notchless homolog 1)
- EIF2B3 (eukaryotic translation initiation factor 2B subunit gamma)
- TMEM223 (transmembrane protein 223)
- EXOSC2 (exosome component 2)
- NCOA2 (nuclear receptor coactivator 2)
- MRPL17 (mitochondrial ribosomal protein L17)
- PCBP4 (poly(rC) binding protein 4)
- COA4 (cytochrome c oxidase assembly factor 4 homolog)
- LSM12 (LSM12 homolog)
- FAM86B1 (family with sequence similarity 86 member B1 (gene/pseudogene))
- TRIP10 (thyroid hormone receptor interactor 10)
- NOP16 (NOP16 nucleolar protein)
- CUTC (cutC copper transporter)
- UMPS (uridine monophosphate synthetase)
- PAAF1 (proteasomal ATPase associated factor 1)
- MRTO4 (MRT4 homolog, ribosome maturation factor)
- TRPM2 (transient receptor potential cation channel subfamily M member 2)
- PRICKLE3 (prickle planar cell polarity protein 3)
- LENEP (lens epithelial protein)
- RITA1 (RBPJ interacting and tubulin associated 1)
- IFT88 (intraflagellar transport 88)
- IFT38 (intraflagellar transport 38)
- MGAT5 (alpha-1,6-mannosylglycoprotein 6-beta-N-acetylglucosaminyltransferase)
- SARS2 (seryl-tRNA synthetase 2, mitochondrial)
- ZNF576 (zinc finger protein 576)
- EEF2KMT (eukaryotic elongation factor 2 lysine methyltransferase)
- AKIP1 (A-kinase interacting protein 1)
- EIF3G (eukaryotic translation initiation factor 3 subunit G)
- ZNRD2 (zinc ribbon domain containing 2)
- COQ9 (coenzyme Q9)
- ZNHIT2 (zinc finger HIT-type containing 2)
- ARHGEF17 (Rho guanine nucleotide exchange factor 17)
- PTPRCAP (protein tyrosine phosphatase receptor type C associated protein)
- CUEDC2 (CUE domain containing 2)
- STOML2 (stomatin like 2)
- WSCD2 (WSC domain sialate O sulfotransferase 2)
- GTF2F1 (general transcription factor IIF subunit 1)
- CLPP (caseinolytic mitochondrial matrix peptidase proteolytic subunit)
- CCDC102B (coiled-coil domain containing 102B)
- RBPJL (recombination signal binding protein for immunoglobulin kappa J region like)
- TP53 (tumor protein p53)
- EXOSC7 (exosome component 7)
- FXN (frataxin)
- TIMM50 (translocase of inner mitochondrial membrane 50)
- MAP3K20 (mitogen-activated protein kinase kinase kinase 20)
- SLC25A10 (solute carrier family 25 member 10)
- FARSA (phenylalanyl-tRNA synthetase subunit alpha)
- MRPS18A (mitochondrial ribosomal protein S18A)
- NHP2 (NHP2 ribonucleoprotein)
- BCS1L (BCS1 ubiquinol-cytochrome c reductase complex chaperone)
- OXLD1 (oxidoreductase like domain containing 1)
- NIPSNAP1 (nipsnap homolog 1)
- C12orf43 (chromosome 12 open reading frame 43)
- APOBEC3G (apolipoprotein B mRNA editing enzyme catalytic subunit 3G)
- CENPX (centromere protein X)
- TOR4A (torsin family 4 member A)
- B4GALT7 (beta-1,4-galactosyltransferase 7)
- RAD51D (RAD51 paralog D)
- GPATCH4 (G-patch domain containing 4 (gene/pseudogene))
- FCAR (Fc alpha receptor)
- CCND1 (cyclin D1)
- DYNC2I1 (dynein 2 intermediate chain 1)
- MRPL58 (mitochondrial ribosomal protein L58)
- COX10 (cytochrome c oxidase assembly factor heme A:farnesyltransferase COX10)
- JADE2 (jade family PHD finger 2)
- MRPL4 (mitochondrial ribosomal protein L4)
- NTF3 (neurotrophin 3)
- MRGBP (MRG domain binding protein)
- CD96 (CD96 molecule)
- ALG8 (ALG8 alpha-1,3-glucosyltransferase)
- GPR3 (G protein-coupled receptor 3)
- DHRS12 (dehydrogenase/reductase 12)
- WDR18 (WD repeat domain 18)
- ATG7 (autophagy related 7)
- KAT2A (lysine acetyltransferase 2A)
- RBBP9 (RB binding protein 9, serine hydrolase)
- DDX47 (DEAD-box helicase 47)
- CFAP298 (cilia and flagella associated protein 298)
- GATB (glutamyl-tRNA amidotransferase subunit B)
- TOE1 (target of EGR1, exonuclease)
- PSMB3 (proteasome 20S subunit beta 3)
- HMBS (hydroxymethylbilane synthase)
- PAFAH1B2 (platelet activating factor acetylhydrolase 1b catalytic subunit 2)
- GPX1 (glutathione peroxidase 1)
- DCTPP1 (dCTP pyrophosphatase 1)
- DNAH2 (dynein axonemal heavy chain 2)
- GSTCD (glutathione S-transferase C-terminal domain containing)
- SNORA21 (small nucleolar RNA, H/ACA box 21)
- ANAPC15 (anaphase promoting complex subunit 15)
- MRPL9 (mitochondrial ribosomal protein L9)
- GPR45 (G protein-coupled receptor 45)
- TMEM161A (transmembrane protein 161A)
- MYG1 (MYG1 exonuclease)
- SIX3 (SIX homeobox 3)
- RBM15B (RNA binding motif protein 15B)
- OGFOD1 (2-oxoglutarate and iron dependent oxygenase domain containing 1)
- MRPL2 (mitochondrial ribosomal protein L2)
- ARFIP2 (ARF interacting protein 2)
- TFEB (transcription factor EB)
- NRL (neural retina leucine zipper)
- IL27RA (interleukin 27 receptor subunit alpha)
- NTHL1 (nth like DNA glycosylase 1)
- TRIM13 (tripartite motif containing 13)
- RRP9 (ribosomal RNA processing 9, U3 small nucleolar RNA binding protein)
- APIP (APAF1 interacting protein)
- TNR (tenascin R)
- ARRB1 (arrestin beta 1)
- RRP1 (ribosomal RNA processing 1)
- CYBC1 (cytochrome b-245 chaperone 1)
- E2F4 (E2F transcription factor 4)
- FAM216A (family with sequence similarity 216 member A)
- ZDHHC24 (zDHHC palmitoyltransferase 24)
- C3orf18 (chromosome 3 open reading frame 18)
- NABP2 (nucleic acid binding protein 2)
- BANF1 (barrier to autointegration nuclear assembly factor 1)
- CD79B (CD79b molecule)
- XYLT2 (xylosyltransferase 2)
- PAOX (polyamine oxidase)
- MMACHC (metabolism of cobalamin associated C)
- ERAL1 (Era like 12S mitochondrial rRNA chaperone 1)
- C3 (complement C3)
- TIMM10 (translocase of inner mitochondrial membrane 10)
- DAB1 (DAB adaptor protein 1)

Decreased expression (176):
HMGCR, MSMO1, GARS1, PSAT1, DDIT4, ACSL3, HIVEP1, SH3BP5, CYP51A1, HERPUD1, TSC22D3, INSIG1, ASNS, IDI1, CTH, RMND5A, KIAA0513, FDPS, XBP1, BHLHE40, MARF1, SREBF2, NRBF2, SQLE, HECA,
SEL1L, HSD17B7, GATA6, SEC24D, SC5D, BCL10, CEBPB, LRIF1, ATG2B, NDEL1, RSRP1, TMEM39A, DMTF1, FIP1L1, PANK3, RAB3GAP1, CAB39, OPN3, HSP90B1, FDFT1, SLC19A2, SLC33A1, IDH1, HMGCS1, CREB3L2,
ATP6AP2, OSBPL2, TMEM97, UGDH, GCC1, CLCN3, PDPK1, ULK1, SEC24A, RCOR1, WARS1, BNIP3L, ING1, TAX1BP1, BTAF1, MEX3C, TIAM1, AOC2, ERG28, KDM7A, AACS, RNF103, KHDC4, PHGDH, MTHFD2,
HSPA13, TRIB1, CRELD2, HBP1, TNKS2, RGS7, SMARCA2, ZC3H11A, YTHDF3, INHBE, HPGD, PDIA6, COQ8A, ATF4, SUCO, ZBTB11, EIF2AK3, PDCD4, GCC2, SARAF, ACBD3, JMJD1C, YTHDC1, PABPC3, MFAP3L,
RMC1, DHCR7, AFF1, DCP2, NSDHL, SLC7A8, RALGPS1, SRP54, TOB2, IFRD1, EXOC7, LPIN1, SLC31A1, GABARAPL1, SPCS3, SIRT1, NUMB, ZRSR2, MED23, ARHGAP5, INSIG2, DNAJB4, KDM3A, SNRK, DNAJB9,
OS9, TUFT1, EPRS1, KDELR2, HSPA5, PDIA3, RPS6KA2, THAP9-AS1, CSGALNACT2, SDF2L1, SGMS1, CHCHD7, VPS4B, DPYSL2, SERP1, ZNF304, KLF10, ERO1B, SH3YL1, SFT2D2, SYNE2, MMUT, CDIPT, CDKN1C, EIF1B,
ZBTB5, BTG1, ADD3, PGM3, ARFGEF2, H2BC21, MEF2A, PSEN1, DNAJB6, PI4K2A, RFC1, TBC1D15, B4GALT4, NFIL3, ELMO1, MAP1LC3B, BACH1, HNRNPH2, ATP2B1, PAPOLA, WAPL, SCPEP1, RAD9A, AGGF1, SYNJ1,
RB1CC1
